Organism: Homo sapiens
Source: Enrichr library Sciplex Drug Perturbation Signatures 2025
Set type: genes differentially expressed after treatment with a drug or compound
Resource: https://jaspar.elixir.no/

Up-regulated or higher (499):
ERBB3, ATG101, SCAMP1, WWOX, PLIN3, EPB41L1, SCARB1, MALRD1, RTN3, DSPP, CLINT1, LUC7L3, MBNL1, PITPNC1, KPNA3, SGCG, BZW2, DNAJC3, STIL, WEE1, ATP6V1A, CFAP44, LURAP1L, TMBIM6, ASCC3,
TK1, SERINC3, GREB1, TIMP3, ELAPOR1, HERC1, RPL7L1, STXBP3, ASPM, TSPAN12, CENPF, NMRAL1, SLC35F5, ESYT2, PDCD4, ARF4, MBOAT1, ABCA5, ELP2, MGP, KAT6B, PAXBP1, UBR4, RHEB, KRT8,
SNX29, SYTL4, THBS1, ASH1L, SLC25A25, ZNF609, MTCH2, TRIM56, DCAF4, DDX5, ANO10, PKIB, TAOK1, FNDC3B, ADAR, RAB11FIP3, PHLDB3, TUFT1, PIGX, SHLD2, ENPEP, ZNF331, VPS13D, MYH9, DBNDD1,
SUPT3H, NCOA2, STARD13, EIF2AK3, TTC3, CDC37, MTG2, ENTREP1, BAZ1A, ITM2B, ADGRG1, GAREM1, VMP1, BMPR1B, NDUFS8, KCTD20, TFF1, LRRC58, CRACDL, ABCA12, RANBP9, CNKSR3, PFDN4, B4GALT1, IMMP2L,
TRAPPC9, BABAM2, PPP1R13B, PAWR, TPM3, MARCHF7, BAZ2B, SLC26A2, COX8A, TM7SF2, STRN, KANTR, SLC4A7, ESCO1, SSBP2, FERMT2, HSPB1, POLK, RPL10A, SEMA3B, YWHAG, IPPK, RABGAP1L, FAM174B, PMS2,
SLC9A7, MAML3, HNRNPR, PPP4R3B, RTRAF, N4BP1, TAB3, KCMF1, PRAG1, KDM5B, PREX1, ITPK1, PRPF3, KRT18, BMP7, PCYT1A, GNAI3, ZSWIM5, SNRPE, SLC25A24, ERBB4, KDM6B, ABTB2, OAS3, DDTL,
TMEM178B, TRIM24, COBL, TTC39C, GPHN, PTEN, LOC102724023, EIF2AK2, TBC1D9B, TSPAN14, PTMA, EIF4G3, ROBO1, RAB31, CCNY, ORC3, ARPP19, INHBA, VGLL4, ATXN7, CENPU, POLR3C, MACROH2A1, EEF1D, TRIM37,
ABHD17C, CPA6, MPP2, RPS15, RASSF8, WWP1, STC1, SATB2, DSCAM, ZNF7, AFAP1, ZNF704, ARID2, CALCR, MAP7, LYPD6B, TASP1, TOP6BL, RPS17, HRNR, PCED1B, LDAH, IER2, FLNB, GNAS,
SSH2, RAB10, NELL2, TIMELESS, INTS7, LEKR1, MPHOSPH8, DTWD2, BICDL1, NAA35, RAB14, EVL, ASXL2, OGA, SFTPA2, XBP1, TCFL5, SIL1, PTPRJ, PIK3R1, NR4A3, SOS1, MKI67, INTS14, SCUBE2,
CELSR2, SPOPL, TBC1D9, EIF5B, ATP5MC2, CCDC6, PLEKHA6, SMG1, SQLE, PCSK2, AGR3, TFAP2C, PROC, NRP1, SEH1L, USP32, SPOP, IER3, SULT2B1, CLNS1A, PLXDC2, NR4A1, TRPS1, SLC39A6, SUFU,
SENP5, PARD6B, BCL2, RPL21, YWHAZ, ZC3HAV1, MAGI3, DPH6, SP3, RBM47, KLHL8, MAX, ZNF91, ATP1A4, ATP13A3, IFT81, ADAM10, RPL35A, SPINT2, MARK3, ANAPC16, IREB2, ETF1, CNPY3, UBR5,
STX5, MSI2, RORA, PCDH10, TMED10, DAND5, NINJ1, MYO1D, RPL8, PSEN1, TRRAP, ELL, UBE2E2, PIGU, RALGPS2, PHKB, QRICH1, SKIL, MLPH, ECHDC2, UBE2I, XIAP, IFI6, OSBPL10, ARMH4,
HPRT1, SRPK2, MAPKAPK2, ANK3, STX16, CORO1C, MRPL10, TMED8, MLLT3, RERE, PAIP2, THOC2, FNDC3A, ZNF644, ARF1, ARFGEF1, COPS2, NRF1, KAZN, DSTN, JMJD1C, PRR14L, EIF3I, HSPA8, CHMP1A,
ATP11C, AVL9, ATXN7L1, TET3, SUGP2, IFI27, PGR, OTUD7B, ZNF431, SPATS2, NEK7, NSUN7, LAMP2, LITAF, DAPK3, ZNFX1, GALNT11, FREM2, SULF2, ANKRD17, OSBPL9, BCL2L1, FXYD3, NRIP1, USP33,
FAM168A, NEO1, SRGAP1, FBXW11, PTPN4, SLC43A2, CMBL, TRIR, PPFIA1, TIMM29, COL4A5, TNRC18, QKI, TBCE, SLCO3A1, TLK1, SRRM2, SPDEF, FBP1, SCD, BCAP31, CCSER1, FHIT, CNNM4, MARVELD2,
PHC3, GATAD2A, INTS4, MAN1A1, SET, SCAF1, SINHCAF, LRRC1, MTSS1, DNAAF9, HIF1A, DERL1, LTN1, POGZ, SVIL, TAX1BP1, CSTPP1, ARL15, CYB5D2, VPS72, TSC22D2, MIDEAS, TMEM64, GRAMD2B, IFITM3,
HILPDA, NAALADL2, ADNP, KIAA0319L, RCL1, ARHGAP24, NR4A2, JUN, BTF3L4, KATNBL1, UGDH, KRI1, ILKAP, PRR11, TAPBP, SPTSSB, NT5DC3, SIPA1L2, GTF2F2, AMZ1, PURA, CSNK1A1, OLA1, EGR3, TENM3,
ZNF84, TPM1, N4BP3, STT3B, RHPN2, CD81, THSD4, PEAK1, MAPK9, S100A9, TENT2, CEP120, AHCYL1, PLEKHA7, HMG20A, COX6C, CALR, UBE2H, IRS1, PPM1H, APPBP2, RPS6KA3, DHX36, CTNNA1, TMED2,
LDLR, UBN2, MYO1E, SEPTIN6, RPL37A, PLD3, GPR143, NUCKS1, STX4, LPCAT3, ATAD2B, HECW2, NRCAM, ZNF786, ASAP1, HSH2D, DLC1, SH3D19, ISG15, ZNF217, FOXO3, PAN3, DNAJB6, HEBP2, TPM4,
SNX27, SLC7A6, EZR, ELP4, HADHA, GAB2, PCSK6, IGF1R, GRB2, UBE2R2, ZMYND11, SMIM14, DCDC2, PTGR1, VAV3, ZBTB10, SLC33A1, ABAT, WDR26, RBBP7, SFXN2, RASSF3, SPIDR, TULP4

Down-regulated or lower (499):
ABR ACBD6 ACTG1 ACTN4 ADAMTS19 ADARB1 AFF4 AFG3L2 AGAP1 AGO1 AGO3 AGPAT2 AGR2 AGTPBP1 AHCTF1 AK1 AKAP10 AKAP13 ALMS1 ANAPC5 ANKIB1 ANKRD13C ANKRD44 ANKS1B ANP32B
AOPEP AP2M1 APBB2 APOD APRT AQR ARB2A ARHGAP10 ARHGAP35 ARHGDIA ARID4B ARPC2 ATAD2 ATL2 ATP11A ATP2A2 ATP5F1A ATP5F1E ATP5MC1 ATP6AP1 AUH BAZ1B BCAS1 BCAS3 BMAL2
BPTF BRAF BRIP1 BRK1 BRWD1 BTBD7 CA4 CAAP1 CACNG4 CAP1 CAPN1 CARMIL1 CBL CBX4 CBX5 CCND1 CCT2 CD151 CD164 CDC123 CDH18 CDK6 CDKAL1 CDYL CELSR1
CENPP CEP162 CHD7 CHLSN CLIP1 CLPTM1 CLSTN1 CLSTN2 CLTC CNBP CNNM3 COG5 COG8 COX4I1 COX7C CREB1 CRTC3 CSDE1 CSE1L CST3 CTBP2 CTSD CUX1 CWC27 CYB561
DAG1 DCAF7 DCBLD2 DCPH1 DCTN2 DCTN4 DDB2 DDX17 DEGS2 DENR DHCR24 DHX15 DIAPH2 DLG1 DNAJC1 DOCK7 DROSHA DSG2 DST DTNA E2F6 EEA1 EEF2 EHMT1 EIF2S3
EIF3B EIF3H EIF4B EIF4G1 EMCN EMP2 ENAH ENO1 ENOSF1 EPB41 EPB41L2 EPC2 EPHA4 EPRS1 ERC1 ESR1 ESYT1 EXOC6B FAF1 FAM222B FANCA FANCC FANCD2 FASN FAT1
FBXO11 FGF12 FLNA FNBP1 FRAS1 FRK FRYL FUS GALNT10 GAPDH GAPVD1 GATAD2B GCC2 GDI2 GFRA1 GIPC1 GLG1 GLRX3 GMDS GNGT1 GPATCH8 GRN GSE1 GSK3B GTF2I
GTF2IRD1 GTF3C2 H2AZ2 HDLBP HECTD4 HERPUD2 HEXA HIPK1 HLA-E HLTF HMGA1 HMGB1 HNRNPF HNRNPUL1 HOMER2 HS6ST3 HSP90AA1 HSPA5 INO80 INO80D INPP4B INTS6 IPO9 ITCH ITGB1
IVD JARID2 JPT1 KANSL1 KAT6A KCNK1 KCTD13 KDM4B KHDRBS1 KIAA1217 KIAA1671 KIF13A KNOP1 KRT19 LARGE1 LDLRAD3 LEMD2 LETMD1 LIMS1 LLGL2 LMAN2 LMNB1 LMX1B LNPEP LRCH1
LRIF1 LRIG1 LRP1B LRPAP1 LRPPRC LSG1 LSM14A LUC7L LYPD6 MACC1 MAN2A1 MAP2K4 MAP4 MAP4K4 MAPK6 MARCHF6 MAZ MCM3 MCM4 MDM2 MED12L MED13 MED27 MEF2A MGMT
MINK1 MIPOL1 MIS18BP1 MMS22L MREG MRTFA MTDH MTHFD1L MUC16 MXD1 MYBL1 MYCBP2 MYH14 MYOF NALF1 NAP1L1 NBAS NBEAL1 NCAM2 NCAPG2 NCKAP1 NCOA3 NEDD8 NEMF NF2
NFATC2 NFIB NFKB1 NFX1 NHERF1 NHSL1 NIPBL NLK NLN NOP53 NOS1AP NOTCH2 NPLOC4 NUDCD3 NUDT3 NUP160 NVL PA2G4 PABPC1 PACSIN2 PAFAH1B1 PAICS PARD3 PCDH7 PCNT
PDXDC1 PDXK PHF3 PHLPP2 PHTF1 PIP4K2A PKN1 PKN2 PKP4 PLEKHB2 PLOD3 POM121C PPA1 PPCDC PPDPF PPIB PPM1D PPM1G PPP1R12B PPP1R14B PPP1R15B PPP2R2A PRDX5 PRICKLE2 PRKCSH
PRKCZ PRRC2B PRRT3 PRSS23 PSMC5 PSMD2 PSME4 PTBP3 PTGES3 PTMS PTPRS PTRH2 QSER1 R3HDM1 RAB1A RAB6A RABEP1 RABGAP1 RACK1 RAD21 RAD51B RAD9A RANBP17 RBM5 RBMX
RBPMS RCOR1 RDX REEP3 REPS1 REV3L RFC3 RFWD3 RHOBTB3 RICTOR RIPK1 RMND5B RNASE12 RNASE3 RNF11 RNF130 RNF216 RNF24 RNGTT RPL18 RPL23 RPL28 RPL29 RPL32 RPL35
RPL6 RPL7 RPL9 RPLP2 RPN1 RPS14 RPS18 RPS19 RPS2 RPS25 RPS27A RPS3 RPS6 RPS6KB1 RSF1 RSRC1 RUNX1 S100A11 SBF2 SBNO1 SCAI SCAMP2 SCAMP3 SCYL2 SDCCAG8
SDK1 SEC11A SEC24D SEC61A1 SERINC1 SERPINA2 SETD5 SETDB1 SETX SF3B2 SGMS1 SHMT1 SIPA1L1 SKIC3 SKIC8 SLC25A32 SLC27A4 SLC35B1 SLC6A4 SLC75A1 SMC4 SNRPD2 SNX8 SOX4 SPECC1
SPNS1 SPRED2 SSB ST6GALNAC2 STAM2 STC2 STK24 STK38 STK39 STX8 STXBP4 SYNE2 SYNJ2 SYT1 TAF1 TAF3 TAGLN2 TANC2 TAOK3 TBC1D22A TBCA TBL1XR1 TCF12 TCF3 TEAD3
TET2 TEX2 TGFB2 TIAL1 TMCC1 TMEM245 TMOD3 TMTC2 TOP1 TP53 TPD52 TPD52L1 TRIP11 TRPM7 TSPAN15 TUBA1B TUBB TUBD1 TUG1 TULP3 UBA1 UBA2 UBAP2 UBB UBE2K
UBE2Z UBE4B UBL3 UBL4A UBR2 UBTF UNK UQCRQ USP13 USP37 VCP VPS54 VPS8 VTI1A WASF2 WDR20 WDR45 XRN2 YWHAE ZMYM2 ZMYND8 ZNF148 ZNF638 ZNF785

Gene set: MCF7 ANACARDIC ACID 10NM 24H
